Organism: Homo sapiens
Source: Harmonizome dataset CMAP Signatures of Differentially Expressed Genes for Small Molecules
Set type: small molecule perturbation
Association: gene-small molecule associations by differential expression of gene following small molecule perturbation
Measurement: gene expression by microarray

Increased expression (98):
- KIF3A (kinesin family member 3A)
- CLGN (calmegin)
- CXADR (CXADR cell adhesion molecule)
- CCNG2 (cyclin G2)
- SPG21 (SPG21 abhydrolase domain containing, maspardin)
- STXBP1 (syntaxin binding protein 1)
- CYP46A1 (cytochrome P450 family 46 subfamily A member 1)
- PPARD (peroxisome proliferator activated receptor delta)
- HSPA2 (heat shock protein family A (Hsp70) member 2)
- EVI5 (ecotropic viral integration site 5)
- ZNF204P (zinc finger protein 204, pseudogene)
- KCTD13 (potassium channel tetramerization domain containing 13)
- KIDINS220 (kinase D interacting substrate 220)
- GTF2B (general transcription factor IIB)
- ARHGEF3 (Rho guanine nucleotide exchange factor 3)
- RAB40B (RAB40B, member RAS oncogene family)
- SYT11 (synaptotagmin 11)
- CRY1 (cryptochrome circadian regulator 1)
- FKBP1B (FKBP prolyl isomerase 1B)
- GLCE (glucuronic acid epimerase)
- SNN (stannin)
- CRISPLD2 (cysteine rich secretory protein LCCL domain containing 2)
- NXN (nucleoredoxin)
- MAN1A1 (mannosidase alpha class 1A member 1)
- KIF16B (kinesin family member 16B)
- SH3GL3 (SH3 domain containing GRB2 like 3, endophilin A3)
- SWAP70 (switching B cell complex subunit SWAP70)
- CCDC28A (coiled-coil domain containing 28A)
- SNX1 (sorting nexin 1)
- PTCH1 (patched 1)
- MAP1B (microtubule associated protein 1B)
- PAIP2B (poly(A) binding protein interacting protein 2B)
- PRPH (peripherin)
- DYNC2I1 (dynein 2 intermediate chain 1)
- DHRS2 (dehydrogenase/reductase 2)
- ACYP1 (acylphosphatase 1)
- SERPINI1 (serpin family I member 1)
- RUNDC3B (RUN domain containing 3B)
- DPYSL4 (dihydropyrimidinase like 4)
- ST3GAL5 (ST3 beta-galactoside alpha-2,3-sialyltransferase 5)
- MARK4 (microtubule affinity regulating kinase 4)
- ZDHHC11 (zDHHC palmitoyltransferase 11)
- PIK3CD (phosphatidylinositol-4,5-bisphosphate 3-kinase catalytic subunit delta)
- MAPRE2 (microtubule associated protein RP/EB family member 2)
- PIKFYVE (phosphoinositide kinase, FYVE-type zinc finger containing)
- STON1 (stonin 1)
- PCDH9 (protocadherin 9)
- NEK1 (NIMA related kinase 1)
- AHNAK2 (AHNAK nucleoprotein 2)
- RGL1 (ral guanine nucleotide dissociation stimulator like 1)
- ABHD3 (abhydrolase domain containing 3, phospholipase)
- SAT1 (spermidine/spermine N1-acetyltransferase 1)
- MTM1 (myotubularin 1)
- SCML1 (Scm polycomb group protein like 1)
- MATCAP2 (microtubule associated tyrosine carboxypeptidase 2)
- WDR19 (WD repeat domain 19)
- TUFT1 (tuftelin 1)
- NPC1 (NPC intracellular cholesterol transporter 1)
- GLRX (glutaredoxin)
- WDR47 (WD repeat domain 47)
- STK17A (serine/threonine kinase 17a)
- RTN2 (reticulon 2)
- ACSBG1 (acyl-CoA synthetase bubblegum family member 1)
- DNAJC12 (DnaJ heat shock protein family (Hsp40) member C12)
- SELENOP (selenoprotein P)
- EPOR (erythropoietin receptor)
- KIF5C (kinesin family member 5C)
- SIRT4 (sirtuin 4)
- SH3BGR (SH3 domain binding glutamate rich protein)
- RCBTB1 (RCC1 and BTB domain containing protein 1)
- GCA (grancalcin)
- NUP62CL (nucleoporin 62 C-terminal like)
- GRK5 (G protein-coupled receptor kinase 5)
- MLF1 (myeloid leukemia factor 1)
- TOX4 (TOX high mobility group box family member 4)
- RP2 (RP2 activator of ARL3 GTPase)
- CLMN (calmin)
- PBXIP1 (PBX homeobox interacting protein 1)
- PDE4DIP (phosphodiesterase 4D interacting protein)
- HSPA13 (heat shock protein family A (Hsp70) member 13)
- DNAJC6 (DnaJ heat shock protein family (Hsp40) member C6)
- HEY1 (hes related family bHLH transcription factor with YRPW motif 1)
- MICB (MHC class I polypeptide-related sequence B)
- EAF2 (ELL associated factor 2)
- BEX4 (brain expressed X-linked 4)
- WIPI1 (WD repeat domain, phosphoinositide interacting 1)
- AKAP12 (A-kinase anchoring protein 12)
- FYN (FYN proto-oncogene, Src family tyrosine kinase)
- CEP76 (centrosomal protein 76)
- ELOVL4 (ELOVL fatty acid elongase 4)
- GEM (GTP binding protein overexpressed in skeletal muscle)
- NEDD9 (neural precursor cell expressed, developmentally down-regulated 9)
- MMD (monocyte to macrophage differentiation associated)
- RGS2 (regulator of G protein signaling 2)
- SERPINB9 (serpin family B member 9)
- CYLD (CYLD lysine 63 deubiquitinase)
- LIMA1 (LIM domain and actin binding 1)
- BCL6 (BCL6 transcription repressor)

Decreased expression (99):
AP4M1, AP5S1, ARAF, ASPSCR1, BATF, BAX, BCAR3, CAD, CBFA2T3, CCND1, CCNL2, CDC37, CHRNA5, COA7, COG7, CRIP2, CTCF, CTDSP1, CUL1, CYC1, DBNDD1, DCPS, DDA1, DKK1, DNAJC22,
DPM2, ELF4, ESRP2, FAR2, FJX1, FOXA1, GABPB1, GTF2IRD1, INHBB, IRS1, KCNN4, KEAP1, LMNB1, LTBR, MCRS1, MEPCE, MGAT4B, MPDU1, MPPED2, MSL1, MYC, NFIC, NFKB1, OPA3, P2RX4,
P2RY2, P2RY6, PEF1, PGD, PLK1, PLPP2, POGK, POLR2J2, PPRC1, PRCC, PRMT1, PRR15L, PSENEN, PSMC3, RASGRP1, RBM23, RCC1L, SCMH1, SERPINH1, SFMBT1, SH2D4A, SH3GLB2, SLC25A28, SMG9, SMYD5,
SNORA21, STC2, SYTL2, TLCD3A, TMEM268, TNFRSF12A, TOE1, TRIB3, TRIM16, TSKU, TSSC4, UBE2M, USP21, USP5, VAV1, VPS72, WDR74, XBP1, YAP1, YJU2, ZBED1, ZC3H4, ZIC1, ZNF692

Set: trichostatin A-6916
